Caco2 Lactoferrin Methotrexate-Lactoferrin Co-Exposure GSE140066 2
Homo sapiens, Enrichr library RNAseq Automatic GEO Signatures Human

Study: GSE140066
Set type: genes differentially expressed between conditions of a GEO RNA-seq study

Up-regulated or higher (250):
AASDH, ABHD14A-ACY1, AC090094.1, AC138969.4, AC234582.1, ADAM8, ADGRG2, AGL, AHSA2P, AKAP12, AL513122.2, AL513523.1, AL513523.2, ALCAM, AMH, AMOTL2, ANKRD20A5P, ANKRD49, ANXA1, AP003068.18, AP1S2, ARHGAP30, ARHGDIB, ARRDC3, ATF3,
B3GAT2, B3GLCT, BEGAIN, BNIP3P11, BTNL9, CA13, CAPRIN2, CASTOR1, CCDC191, CD109, CDH2, CDH5, CEP44, CFAP43, CH17-431G21.1, CH507-9B2.9, CHRNA4, CLDN6, CLK2, CMTM8, CNTRL, CORO1A, CPT1B, CRIP2, CRYBG3,
CTD-2021K4.1, CTD-3138B18.4, CTSW, CYP2T1P, DHX58, DLL1, DNAJC27, DRC7, DSE, DYRK1B, EBF3, EEF1A1P5, ELF2, ELN, EML6, EMX2, ENO2, ENOX1, ENPP2, ESPNP, ETFRF1, EZH1, FAM47E, FMNL1, FNBP1P1,
FOSB, FSBP, FSTL1, FYN, GNLY, GOLGA6L5P, GPR20, GTF2IP12, HBB, HERC2P2, HERC2P9, HES1, HES4, HEXD, HLA-DMA, HSF4, HUNK, IFIT5, IFITM3, IGFBP2, IGSF1, IKZF2, IL2RB, INTS6, ITGAL,
ITIH5, KIAA1586, KIAA1614, KIF1A, KIF3A, KRT5, KRT7, KRT80, LACC1, LAMA4, LATS2, LGALS1, LGALS9, LIG4, LIN7A, LINC01347, LRRC37A4P, LRRFIP1P1, LRRFIP2, LSP1, MAF, MAK, MAMDC4, MAP1B, MAPK8IP3,
MATK, MBNL2, MFAP4, MRNIP, MRPS31P5, MSN, MST1P2, MT1A, MT1G, MTATP6P1, MUC20, MYLIP, NFATC1, NFIB, NPAS1, NR2F2, OTUD1, PABIR3, PCDH9, PCDHB11, PDGFA, PI4KAP1, PIK3CD, PKN2, PLA2G4A,
PNISR, POLR2K, PRF1, PRIM1, PRR11, PXDN, R3HDM2, RAB2B, RAB34, RAC2, RASD1, RASSF5, RCBTB1, RGS5, RNASEL, RP1-152L7.5, RP11-108O10.8, RP11-113I24.1, RP11-134F2.8, RP11-291L22.9, RP11-384K6.6, RP11-419C5.2, RP11-435I10.4, RP11-705C15.2, RP11-949J7.8,
RP11-958N24.1, RP4-669L17.8, RP4-800G7.2, RRAS, SEC14L1P1, SEMA3C, SERPINE1, SETDB2, SHLD3, SIGLEC15, SLC10A5, SLC22A25, SLC34A2, SLC38A11, SLCO2A1, SLIT2, SMG1P4, SNORC, SPARCL1, SPDYE16, SPDYE6, SPRY3, SSX2IP, STAG3L2, STK3,
TATDN1, TBC1D3L, TBX6, TIGD2, TMEM158, TMEM161B, TMEM185A, TMEM65, TMPRSS9, TNFRSF25, TOB1, TPM2, TRDC, TRIB2, TRIM45, TRIM74, TSHZ1, TSPAN2, TUBA1A, U47924.6, USP12, USP51, VAMP2, VIM, VIPR1,
VWF, WASF1, WASL, WDR88, WDR90, WHAMMP3, XRCC4, YJU2B, ZBED6, ZBTB26, ZCRB1, ZEB1, ZFC3H1, ZNF155, ZNF20, ZNF230, ZNF266, ZNF383, ZNF397, ZNF429, ZNF430, ZNF605, ZNF860, ZRSR2P1, ZSCAN31

Down-regulated or lower (250):
CATSPERZ LRIG3 SIVA1 POP4 SLC11A1 TOMM40L PLK3 XBP1 EIF4EBP3 IQCN ATOH1 DNAH2 ADCY10P1 PDRG1 POMC DPM3 RP13-39P12.2 RPS14 UQCC4 MAFF SPRY4 PSMD9 MFSD2A GCNT3 FN3KRP
MUC6 RGPD3 PTRH2 NDUFB2 DEFB1 COMMD3 CTC-487M23.8 CEACAM19 FAHD2P1 SLC16A7 COX5B URB2 MRPL27 AC008522.1 C1GALT1C1L MYL6 SLC46A1 NEDD8 COPS6 GCSHP5 AUNIP TMED9 ATOX1 MED27 RP11-98J23.1
PRSS1 ZFP91-CNTF RAB5IF REP15 ARHGEF35 TMEM221 NR0B2 ZPR1P1 H4C11 TSPAN33 RP11-848G14.5 AC006538.4 GCNA BYSL AVPI1 TRAF2 RNF145 C19orf33 CTD-2550O8.5 ST3GAL2 SPINK1 MED11 JAG1 KCNQ1 RP11-449H3.3
REEP2 PANO1 CSPG5 GRID2IP GDF1 DUSP2 OSGIN1 KRT18 TMEM265 SLC30A2 ENC1 PMF1-BGLAP MRPL52 ANKRD30BL EN2 H4C3 ROMO1 NME2 CGREF1 FICD RP1-169K13.3 RP11-411B6.6 MRM3 EPHA2 CCNQ
GSDMD PIMREG COPS9 FJX1 ELOVL3 SNX11 TUBB4B WDR83 CCND2 SHLD1 TRIM39 H2BC5 RUNDC3A ZNF239 RPL37 ARL6IP4 PRODH2 ADAMTS19 RAB32 AKR1A1 HNRNPAB RP11-1023L17.2 CCDC51 SH3RF1 FADD
HTN1 RP11-330H6.5 AGA H3P6 GRPEL1 NOP9 ZMAT3 DYRK4 AEN BCL7B POLR1H PKLR RP11-1280N14.3 THOC3 ACTL10 WNT3 PRR22 LECT2 FAM89A TSPYL4 RPLP2 TRIM71 ZSCAN16 ELOB GNPDA1
ID1 ATG101 SHH MIEN1 LSM7 EBPL LENG1 TIMM10 BOLA2B SPRY2 HSD17B2 DPYSL2 SLC25A25 FKBP2 JTB LAMTOR5 AC093724.2 COX7A2 SCIMP H2AC17 EMC4 TMED7-TICAM2 RPL36 RIOX1 SRXN1
APOC1 RPH3A UQCRQ L3HYPDH COX14 NHLRC1 ANK1 RP11-540D14.8 H2AJ MT1F CDC25A PSMG4 AMBP S100A6 NR1I3 YRDC EDN1 DUSP5 HOXD3 AC009014.3 ETS2 APOC2 OTUD7B SLC44A3-AS1 ZNRF3
TIMM8B SH2D6 C19orf53 ENHO AC010970.2 SDSL PMVK SERTAD1 UQCC5 RPL39 HMX2 THAP10 NICN1 ANKRD1 RP11-1223D19.5 ISX MCAT TENT5C SPDYE2B COX7B ZNF625-ZNF20 CCDC137 H1-2 PCDH1 SPINK4
PLD6 RPP21 GLRX2 TMED1 RP11-565P22.6 MYC FDXACB1 AC096949.1 RAD54L2 SAMD15 RAB20 MRPS15 ZNF324 DUSP6 FMC1 MRPL28 TMEM116 PLA2G12B LMAN2 DEF6 FAU RP3-461F17.3 ANXA8L1 DIO1 MLEC
